Gene list: BRD-K82216975
Species: Homo sapiens
Database: Harmonizome dataset LINCS L1000 CMAP Chemical Perturbation Consensus Signatures
Set type: small molecule perturbation
Association: gene-small molecule associations by differential expression of gene following small molecule perturbation
Measurement: gene expression by L1000 assay

Increased expression (183):
WDR45B, VPS8, BBS9, SF3B1, MAN2A1, PRKACB, MCM2, HELZ, ANKS1A, HIBCH, BTN2A1, CD46, MYLIP, EZH2, ITM2A, ECI2, PRR5L, TOB1, AVL9, FNBP1L, ATP5F1B, PPFIA1, USO1, PGRMC1, PUM1,
HADHB, ZFC3H1, FGF9, RSRP1, PRUNE2, RNF11, CREG1, HGF, TASOR2, VAMP1, RNF4, DYRK2, KIN, RSRC2, MBTPS1, KDR, PCDH17, IGF2R, SPTLC1, FUBP1, KNTC1, KHDC4, UBR2, STK17A, PRDM4,
PTGER4, PRP4K, TUT4, JMJD1C, ARMC8, LONP2, ANK2, ANKRD55, TSC22D2, ANAPC5, PIK3R4, ATP6AP2, MFN1, TSPAN7, DDR2, ALAS1, BSDC1, ACE2, PTCH1, AKTIP, COPB1, PDE6D, TMEM120B, ADD3, SENP5,
DYNC1LI2, HLTF, ATP5PD, NAP1L3, ZMIZ1, JUN, MAPK9, HIPK1, COX6A1, DDX5, OGDHL, COPB2, TBCB, LGR5, BTN2A2, PTPRC, RAP1GAP, SLC25A36, ZDHHC17, RNF44, RABGGTB, MS4A4A, COX6C, OLFML3, SEPTIN2,
CTSK, IST1, RCOR1, NFS1, TAC1, MED1, FRYL, ITM2C, MFSD12, NDUFA1, RAB7A, MAPRE1, AIFM1, USP9X, YES1, RNF34, SFSWAP, TAF7, ARID4B, GCG, KANSL2, AHCYL2, FAM131A, REST, ACAD8,
CLCN3, GGNBP2, ENPP2, STX18, DAB2, NCAPG2, GLYR1, ARHGEF6, DIAPH1, YTHDC2, DHX40, DRC9, ELMO2, FASTKD5, GPATCH8, TAF13, TMED2, UNC13B, CERS6, FAM53C, NSF, NDUFA10, AGAP1, PLAG1, VCL,
NRIP3, EDRF1, FYN, OPN1SW, PPP2CA, KIF5B, ADGRL4, LIMA1, MYL6, RNF114, TXK, APPBP2, A2M, MYEF2, EIF4A2, FAM8A1, CCDC15, RPAP3, TOX, ZCCHC8, KIF20A, PTPRE, SLC35A1, MCAM, MGST3,
SPAG9, STXBP6, ARL5A, RAD21L1, DDX25, ATP6V1B1, SAFB2, CNOT2

Decreased expression (248):
ALDH3A1, RRP7A, TPRA1, AGPAT3, PTGES, YIPF2, KHNYN, GPAA1, PMS2P5, KRT5, PRAMEF11, SH3GLB2, PTGES2, RWDD2B, PCIF1, TBC1D22A, HGH1, CLIC3, PDXK, ARFRP1, IDUA, MSMB, RHOD, SDC4, INO80B,
RFX2, CSTA, TRABD, SLC19A1, PES1, OR1A1, DPM2, DNAAF1, LINC01565, SDC1, POLDIP2, TMED1, PTPA, JMJD4, YJU2, SPPL2B, SMYD5, TRIM29, SIL1, ZDHHC4, GJB3, RAB3D, SLPI, ELP5, KCNS1,
MBD3, SIGLEC5, HR, ALG12, GPRC5A, GPC1, SLC35H1, AARS1, PPP1R13L, DNAJB12, ABR, HYI, PRKG2, HTR1D, CENPB, SOX21, S100A2, ASGR2, RARG, DKK1, BTBD2, PLA2G6, AP4M1, RBMX, CACFD1,
SLC66A2, POLR3C, CNN2, PLEKHA6, PRELP, RAB11B, VTN, LRP3, SERPINF2, SLC2A8, SPOUT1, NADK, MAP3K19, TSSC4, EXOSC4, MUC5AC, PADI1, CCDC85B, FSTL3, MTG1, URM1, C5, PPP1R26, MAP3K10, PTPRU,
NSMF, AP5S1, PERP, CDT1, TP53, KLF3, RXRA, AIMP2, MCAT, KANSL3, SCGB1A1, NCR2, DVL1, MST1R, ZFP36L1, PTCRA, EHMT1, TIMM9, SEMA4G, JAG2, PLXNB1, COQ4, LRFN4, SFN, GFUS,
GPR52, PPDPF, SORBS3, NAA80, ZBTB7B, SLC22A14, TMEM259, MEGF9, TGM5, RAB30, GPR87, PPCDC, STOML1, IFNGR2, MRPL28, PEX10, C2orf72, FKBP8, ZBED1, DXO, PRSS22, GPX4, POMZP3, POLR1E, PDLIM7,
FGFBP1, RNF208, VAPB, TOLLIP, PYGB, NUAK1, F7, DTNB, NCF2, CYP4F11, FBXL8, RELB, IRF2BP1, HACL2, LY6E, CARD14, MLST8, SMAD3, SIM2, CCNO, ENTPD6, TRMT61A, DRG2, PFKL, APOL6,
TMPRSS6, DAPK2, MALL, RCC1, ZNF324B, HLCS, PRB4, QTRT1, CNNM3, SBF1, EIF3G, MPDU1, CLN6, PTK6, FGF6, SSNA1, CD151, KRT6A, CES1, MRM2, PTMS, C1orf159, MELTF, BGN, STX10,
AKR1C2, FFAR2, GADD45GIP1, MUC5B, NOC4L, CSK, TRIM16, POLR2E, PSD4, KYNU, POLA2, MRPL23, TM4SF4, LRRC61, AMBN, RUSF1, XRCC3, HMGA1, IL5RA, NCS1, TTLL12, P2RX2, LAMB3, NCAPH2, NKX3-1,
VRK2, CIZ1, PRKAR1B, ZNF358, HOXA3, ENTR1, PLEK2, TAF6, PGAP6, SH2D4A, CUX2, WDR74, PDGFA, TYMP, EPAS1, SH3TC1, THEM6, TMEM185B, CCL1, EML3, RRP1, DCPS, DEDD
